CPC011 VCAP 24H-rifapentine-10.0
Homo sapiens, Enrichr library LINCS L1000 Chem Pert

Set type: genes differentially expressed after treatment with a drug or compound
Resource: https://clue.io/

Up-regulated or higher (17):
- ALG12 (ALG12 alpha-1,6-mannosyltransferase)
- B4GALT1 (beta-1,4-galactosyltransferase 1)
- C1orf35 (chromosome 1 open reading frame 35)
- CLDN15 (claudin 15)
- DAXX (death domain associated protein)
- EFCAB11 (EF-hand calcium binding domain 11)
- EPAS1 (endothelial PAS domain protein 1)
- EPOR (erythropoietin receptor)
- IDUA (alpha-L-iduronidase)
- PROS1 (protein S)
- ZNF93 (zinc finger protein 93)
- ZNHIT1 (zinc finger HIT-type containing 1)
- ZPBP (zona pellucida binding protein)
- ZRSR2 (zinc finger CCCH-type, RNA binding motif and serine/arginine rich 2)
- ZSCAN12 (zinc finger and SCAN domain containing 12)
- ZSCAN16 (zinc finger and SCAN domain containing 16)
- ZZEF1 (zinc finger ZZ-type and EF-hand domain containing 1)

Down-regulated or lower (22):
- RELB (RELB proto-oncogene, NF-kB subunit)
- NAV2 (neuron navigator 2)
- BNIP3 (BCL2 interacting protein 3)
- EHBP1 (EH domain binding protein 1)
- AOX1 (aldehyde oxidase 1)
- COL4A1 (collagen type IV alpha 1 chain)
- AKT1 (AKT serine/threonine kinase 1)
- PRPF18 (pre-mRNA processing factor 18)
- MCTP1 (multiple C2 and transmembrane domain containing 1)
- CDKN2D (cyclin dependent kinase inhibitor 2D)
- P2RY14 (purinergic receptor P2Y14)
- IDH3A (isocitrate dehydrogenase (NAD(+)) 3 catalytic subunit alpha)
- RBCK1 (RANBP2-type and C3HC4-type zinc finger containing 1)
- RASGRF1 (Ras protein specific guanine nucleotide releasing factor 1)
- HMOX1 (heme oxygenase 1)
- P2RY2 (purinergic receptor P2Y2)
- KIR3DL1 (killer cell immunoglobulin like receptor, three Ig domains and long cytoplasmic tail 1)
- NTRK2 (neurotrophic receptor tyrosine kinase 2)
- AGO2 (argonaute RISC catalytic component 2)
- ARHGAP28 (Rho GTPase activating protein 28)
- BMP3 (bone morphogenetic protein 3)
- MFSD1 (major facilitator superfamily domain containing 1)
